# Arid1B Arid1A 1B Dko GSE147664 1

Organism: Mus musculus
Source: Enrichr library RNAseq Automatic GEO Signatures Mouse
Set type: genes differentially expressed between conditions of a GEO RNA-seq study

Up-regulated or higher (250):
Ace, Adam10, Adam8, Adamts2, Adamts1, Adamtsl2, Ajuba, Aldh18a1, Anxa1, Arhgap18, Arhgef2, Armcx4, Aspm, Atp11a, Atp6v0a4, Axl, BC048546, Bex1, Bgn, Bmi1, Capg, Cav1, Ccdc120, Ccdc80, Ccdc88a,
Ccn4, Cd63, Cd68, Cd74, Cd93, Cdhr2, Cenpe, Cenpf, Cenpm, Cerk, Ckap2l, Clec4n, Clec7a, Clstn1, Clu, Cnnm1, Col1a1, Col1a2, Col3a1, Col4a1, Col4a2, Col5a1, Col5a2, Col6a3, Cpne8,
Csrp1, Ctsl, Ctss, Cx3cl1, Cx3cr1, Cxcl10, Cxcl16, Cyb561, Cyp1b1, Cyp3a59, Cyth3, Cyth4, Dnajc10, Dyrk3, Ehd4, Eid2, Elovl7, Emp1, Enc1, Epdr1, Fam81a, Fblim1, Fbn1, Fchsd2, Filip1l,
Flna, Fmnl1, Frzb, Gbp2, Gfpt2, Ggta1, Gpx3, Gpx4, Gramd1b, Grb10, Gsta4, Gstm3, Gtf2a2, Gyg1, H1f10, H2-Ab1, Hc, Hexb, Hid1, Hpx, Igf2bp3, Igfbp7, Il18bp, Il7, Inava,
Inhbb, Inpp5d, Itga6, Itgax, Itgb2, Itm2c, Itpripl2, Kif20a, Klf6, Krt18, Krt8, Lacc1, Laptm5, Lgals3, Lgals3bp, Lgi4, Lgmn, LHFP, Lmna, Lox, Loxl2, Lpl, Lrrc61, Lum, Lyz2,
Map4k4, Map7d1, Mast4, Mcl1, Med12l, Mki67, Mkrn2os, Mrc2, Mybl1, Myh10, Myh9, Myl12a, Myo1f, Myo5a, Myof, Myrf, Nedd9, Niban1, Nid1, Nol4l, Notch3, Nudt4, Olfml3, Osgin1, Otud1,
Parp3, Pcdh17, Pcdh7, Pde6c, Pdgfrb, Pea15a, Phf11c, Pkm, Pak1, Pla2g7, Plekha1, Plk1, Plpp2, Plppr2, Plscr1, Ppfibp1, Ppic, Prc1, Prex1, Prg4, Prickle2, Prom1, Ptpre, Pvr, Rap2b,
Rarres2, Rbp1, Rbpms, Rcn2, Rdh5, Rell1, Rgs2, Rras, Rtkn, Runx1, S100a6, Sat1, Sds, Scd2, Scel, Scn1b, Septin8, Serpina10, Serpina16, Serpina3n, Serpina7, Serpinh1, Setbp1, Setd7, Setdb2,
Sh3pxd2b, Sh3yl1, Sirpa, Slc15a3, Slc1a4, Slc25a4, Slc51b, Smoc2, Smo, Snx24, Sparc, Sparcl1, Spire1, Sprr1a, Srxn1, St3gal2, Svep1, Tacc3, Tagln2, Tbx20, Tceal5, Tceal9, Tcf24, Tff3, Tgfb2,
Tgm2, Thbs1, Thbs2, Timp1, Timp2, Tm4sf4, Tmem268, Tmem98, Tmsb4x, Tnc, Tnfrsf12a, Top2a, Tpm1, Tpm4, Trim47, Trps1, Unc5b, Vars1, Vegfc, Vim, Wif1, Wwtr1, Ywhah, Zbp1, Zfp618

Down-regulated or lower (250):
Acss3, Tmem94, Sult2a8, Rmnd5a, Itpr2, Paqr9, Mettl26, Nfix, Abcg2, Ptprd, Urod, Etnppl, Zbtb45, Inhca, BC089597, P2ry1, Cyp2a5, Serpina1c, Aspdh, Serpina6, Tkfc, Bltp3b, Pccb, Slc66a2, Tsku,
Ttc39c, Mylk, Dpp4, Aacs, Cyp2j5, Akr1c12, Cyp2c69, Notum, Cyp2b9, Nat8f1, Lrp3, Slco2a1, Ugt2b36, Amy1, Lmbrd2, Tmem19, Iah1, Ahcyl1, Ces2g, Aldh2, Tbx3, Mlxipl, Oat, Scrn3, C8g,
Rnf217, Trhde, Extl1, Bckdhb, Slco2b1, Ugt2b1, Prlr, Aldh1a1, Sult3a1, Fastkd1, Fxyd1, Glul, Cyp2c29, Tedc2, Dmd, Gulo, Otulin, Fbxo3, Pllp, Reep3, Pdxk, Ak3, Kcnb1, Chd3, Cd59a,
Klhl21, Ankrd33b, Cyp2a4, Npr2, Mup14, Itpr1, Prodh, Slc22a1, Idh2, Rap2a, Rmdn2, Asrgl1, Slc25a16, Cyp2c37, Slco1a1, Mup16, Mbl2, Etfrf1, Cyp3a41a, Abcc3, Sirt3, Dpys, Serpina12, Ormdl3, Ugt3a2,
Fam234b, Pipox, Epb41l4b, Cyp2c50, Isoc1, Syde2, Ugt1a9, Apoc4, Cyp4f14, Hectd2, Atosa, Smpd2, Sucla2, Angptl6, Dock8, Klc4, Aldh3b3, Cyp2d10, Abca8a, Slc22a30, Mup21, Ghr, Stard5, Maco1, C030005K15Rik,
Ndufv1, Bche, Fgf1, Colec10, Nmrk1, Khk, Faah, Gys2, Dct, Slc1a2, Pkdcc, Aspscr1, Klhl13, Dmac2, Spp2, Gm14403, Cyp4v3, Slc17a8, Ces1f, Bphl, Paics, Rbpms2, Cyp2c38, Slc60a2a, Cyp2b13,
Inhbc, Cyp1a2, Dhrs7l, Mup10, Ces1c, Cyp2u1, Prdx6, Igf1, Dexi, Sdhd, Rnf39, Gamt, Peli2, Chpt1, Neb, Smarca2, Uck1, Homer2, Josd2, Vgll4, Pdpr, Lrrc28, Sdr9c7, Bbox1, Slc29a1,
Cyp27a1, Acsm1, Cyp2c54, Ces1b, Hsd3b2, Ipo8, Ptgr3, Akr1c14, Pdhb, Ndfip1, Mgll, Pdzk1, Mief2, Cd1d1, Hes6, Ank, Ephx2, Slc22a26, Tmem219, Gm44984, Ces3a, Thrsp, Cyp2d22, Mfsd2a, Tmem59,
Alad, Cat, Zfp970, Dpy19l1, Mme, Adh7, Enpp1, Chchd10, Ecm1, Rdh16, Sdha, Pdk1, Vipr1, Akr1c6, Ces1e, Mup9, Dgat2, Mup2, Ablim3, Esr1, Akr7a5, Ido2, Dvl1, Elmod3, Cyp2e1,
Mmd2, Shpk, Il6ra, Lrit1, Cyp2d40, Cyp4f13, Susd4, Ttc23, Cnst, Mup18, Heca, Hsd11b1, Acsm5, Pbld2, Ugt2a3, Cyp2c67, Mup11, Abhd3, Cipc, Apoc3, Tst, Ugt3a1, Cables2, Ndufa6, Ttc7b

Study: GSE147664
